BRD-A77467113_-666_A375_6.0_h_10.0_um
Homo sapiens, Harmonizome dataset LINCS L1000 CMAP Signatures of Differentially Expressed Genes for Small Molecules

Set type: small molecule perturbation
Association: gene-small molecule associations by differential expression of gene following small molecule perturbation
Measurement: gene expression by L1000 assay

Increased expression (56):
1060P11.3 ACKR3 AKAP13 AQP1 ATF3 BAG3 BHLHE40 CDKN1A CFD DSP DUSP1 EGR1 EGR3 ETS1 FHL2 FOSB FRY GADD45A GADD45B GEM HBB HCAR3 HSPA6 IFITM1 INSIG1
JUN JUNB KLF4 KRT5 MAFB MAFF MUC5B MYC NAMPT NEFL NR4A1 OPN3 PDGFA PELI1 RGS2 RHOB S100A2 S100A7 S100A8 S100A9 SFN SIK1 SLPI SOCS3 SPRR1A
TPSAB1 TPSB2 TRIB1 TRIB3 XBP1 ZFP36

Decreased expression (15):
- ADI1 (acireductone dioxygenase 1)
- LGALS3BP (galectin 3 binding protein)
- MRPS16 (mitochondrial ribosomal protein S16)
- CDK1 (cyclin dependent kinase 1)
- CCNA2 (cyclin A2)
- AGTR1 (angiotensin II receptor type 1)
- SRPX (sushi repeat containing protein X-linked)
- COX11 (cytochrome c oxidase copper chaperone COX11)
- TOP2A (DNA topoisomerase II alpha)
- NPY (neuropeptide Y)
- PSPH (phosphoserine phosphatase)
- MARCKS (myristoylated alanine rich protein kinase C substrate)
- CDC20 (cell division cycle 20)
- PLK1 (polo like kinase 1)
- IER3 (immediate early response 3)
